Organism: Homo sapiens
Source: Enrichr library LINCS L1000 Chem Pert
Set type: genes differentially expressed after treatment with a drug or compound
Resource: https://clue.io/

Up-regulated or higher (26):
TBX2, DNAJA3, CRISP3, ID2, SOX4, NPR3, DST, FGFR2, ROBO1, RRAGD, TPM4, SERPINA1, S100A7, FMO3, S100A9, TSPAN13, RARRES1, CEACAM6, NUPR1, S100A8, P3H2, PPP1R3C, MAPK1IP1L, RSRP1, GADD45B,
GATM

Down-regulated or lower (43):
- PHLDA2 (pleckstrin homology like domain family A member 2)
- SEL1L3 (SEL1L family member 3)
- STX1A (syntaxin 1A)
- DUSP6 (dual specificity phosphatase 6)
- LRIG1 (leucine rich repeats and immunoglobulin like domains 1)
- TNNT1 (troponin T1, slow skeletal type)
- CXCL8 (C-X-C motif chemokine ligand 8)
- PHLDA1 (pleckstrin homology like domain family A member 1)
- MAFF (MAF bZIP transcription factor F)
- TLR4 (toll like receptor 4)
- SASH1 (SAM and SH3 domain containing 1)
- PLAUR (plasminogen activator, urokinase receptor)
- PYCARD (PYD and CARD domain containing)
- ARL4C (ARF like GTPase 4C)
- SPON1 (spondin 1)
- NR4A3 (nuclear receptor subfamily 4 group A member 3)
- POSTN (periostin)
- IER3 (immediate early response 3)
- SFRP1 (secreted frizzled related protein 1)
- TGFBR2 (transforming growth factor beta receptor 2)
- EGR3 (early growth response 3)
- TFF3 (trefoil factor 3)
- CD9 (CD9 molecule)
- ALDH7A1 (aldehyde dehydrogenase 7 family member A1)
- EVI2A (ecotropic viral integration site 2A)
- FOSL1 (FOS like 1, AP-1 transcription factor subunit)
- RPL39L (ribosomal protein L39 like)
- ISG20 (interferon stimulated exonuclease gene 20)
- PRNP (prion protein (Kanno blood group))
- CCND1 (cyclin D1)
- EMP1 (epithelial membrane protein 1)
- LTB (lymphotoxin beta)
- KLF6 (KLF transcription factor 6)
- ADIRF (adipogenesis regulatory factor)
- PRSS2 (serine protease 2)
- PMAIP1 (phorbol-12-myristate-13-acetate-induced protein 1)
- MYC (MYC proto-oncogene, bHLH transcription factor)
- ARMCX2 (armadillo repeat containing X-linked 2)
- SPRED2 (sprouty related EVH1 domain containing 2)
- KLF10 (KLF transcription factor 10)
- F2RL1 (F2R like trypsin receptor 1)
- HMGA2 (high mobility group AT-hook 2)
- CCL2 (C-C motif chemokine ligand 2)

Set: LJP005 HS578T 3H-trametinib-0.37
